LJP006 HA1E 24H-fostamatinib-10
Homo sapiens, Enrichr library LINCS L1000 Chem Pert

Set type: genes differentially expressed after treatment with a drug or compound
Resource: https://clue.io/

Up-regulated or higher (88):
- CDKN1B (cyclin dependent kinase inhibitor 1B)
- SYNE2 (spectrin repeat containing nuclear envelope protein 2)
- ASS1 (argininosuccinate synthase 1)
- CCL2 (C-C motif chemokine ligand 2)
- MATN2 (matrilin 2)
- CHST1 (carbohydrate sulfotransferase 1)
- MAN1C1 (mannosidase alpha class 1C member 1)
- CD93 (CD93 molecule)
- TCTN1 (tectonic family member 1)
- GABRP (gamma-aminobutyric acid type A receptor subunit pi)
- RARRES2 (retinoic acid receptor responder 2)
- C1QB (complement C1q B chain)
- SERPING1 (serpin family G member 1)
- EFNA1 (ephrin A1)
- ZBTB20 (zinc finger and BTB domain containing 20)
- FABP4 (fatty acid binding protein 4)
- CXADR (CXADR cell adhesion molecule)
- PROS1 (protein S)
- C1S (complement C1s)
- SAT1 (spermidine/spermine N1-acetyltransferase 1)
- NFKBIA (NFKB inhibitor alpha)
- STS (steroid sulfatase)
- PRKX (protein kinase cAMP-dependent X-linked catalytic subunit)
- GSN (gelsolin)
- TPD52L1 (TPD52 like 1)
- NTRK2 (neurotrophic receptor tyrosine kinase 2)
- UCP2 (uncoupling protein 2)
- MMP7 (matrix metallopeptidase 7)
- SLPI (secretory leukocyte peptidase inhibitor)
- PLVAP (plasmalemma vesicle associated protein)
- LIMCH1 (LIM and calponin homology domains 1)
- CRYAB (crystallin alpha B)
- C1R (complement C1r)
- KLF5 (KLF transcription factor 5)
- NUPR1 (nuclear protein 1, transcriptional regulator)
- ECH1 (enoyl-CoA hydratase 1)
- SCGB1D2 (secretoglobin family 1D member 2)
- GSTZ1 (glutathione S-transferase zeta 1)
- NTS (neurotensin)
- C1QA (complement C1q A chain)
- BCL3 (BCL3 transcription coactivator)
- FGFR2 (fibroblast growth factor receptor 2)
- GLUL (glutamate-ammonia ligase)
- CCN3 (cellular communication network factor 3)
- MMP10 (matrix metallopeptidase 10)
- HSPB8 (heat shock protein family B (small) member 8)
- ACKR3 (atypical chemokine receptor 3)
- GPRC5B (G protein-coupled receptor class C group 5 member B)
- RPS6KA1 (ribosomal protein S6 kinase A1)
- HSD17B2 (hydroxysteroid 17-beta dehydrogenase 2)
- ANGPTL2 (angiopoietin like 2)
- SLC7A8 (solute carrier family 7 member 8)
- CD40 (CD40 molecule)
- TNFSF10 (TNF superfamily member 10)
- JUP (junction plakoglobin)
- PBX1 (PBX homeobox 1)
- ASRGL1 (asparaginase and isoaspartyl peptidase 1)
- TMEM47 (transmembrane protein 47)
- KRT17 (keratin 17)
- GRB7 (growth factor receptor bound protein 7)
- ATF3 (activating transcription factor 3)
- SNN (stannin)
- APOE (apolipoprotein E)
- RTN2 (reticulon 2)
- SPINT2 (serine peptidase inhibitor, Kunitz type 2)
- H1-2 (H1.2 linker histone, cluster member)
- QKI (QKI, KH domain containing RNA binding)
- SCGB2A1 (secretoglobin family 2A member 1)
- CSRP2 (cysteine and glycine rich protein 2)
- BST2 (bone marrow stromal cell antigen 2)
- FOS (Fos proto-oncogene, AP-1 transcription factor subunit)
- TMT1A (thiol methyltransferase 1A)
- GSDMB (gasdermin B)
- PIR (pirin)
- FBLN1 (fibulin 1)
- IRF9 (interferon regulatory factor 9)
- ID1 (inhibitor of DNA binding 1)
- FCGBP (Fc gamma binding protein)
- GJA1 (gap junction protein alpha 1)
- MFAP2 (microfibril associated protein 2)
- CXCL10 (C-X-C motif chemokine ligand 10)
- PSMB9 (proteasome 20S subunit beta 9)
- RELB (RELB proto-oncogene, NF-kB subunit)
- PLA2G4C (phospholipase A2 group IVC)
- SOX4 (SRY-box transcription factor 4)
- GDPD5 (glycerophosphodiester phosphodiesterase domain containing 5)
- MXRA5 (matrix remodeling associated 5)
- BMP2 (bone morphogenetic protein 2)

Down-regulated or lower (85):
- MAGEA6 (MAGE family member A6)
- LRRC17 (leucine rich repeat containing 17)
- RAD23B (RAD23 nucleotide excision repair protein B)
- GREB1 (growth regulating estrogen receptor binding 1)
- SMURF2 (SMAD specific E3 ubiquitin protein ligase 2)
- SELENOT (selenoprotein T)
- NET1 (neuroepithelial cell transforming 1)
- PFKP (phosphofructokinase, platelet)
- KDELR2 (KDEL endoplasmic reticulum protein retention receptor 2)
- SUB1 (SUB1 regulator of transcription)
- ASNS (asparagine synthetase (glutamine-hydrolyzing))
- UAP1 (UDP-N-acetylglucosamine pyrophosphorylase 1)
- IDI1 (isopentenyl-diphosphate delta isomerase 1)
- MOK (MOK protein kinase)
- CCND1 (cyclin D1)
- NPM1 (nucleophosmin 1)
- MAGEA3 (MAGE family member A3)
- PSMD14 (proteasome 26S subunit, non-ATPase 14)
- MSMO1 (methylsterol monooxygenase 1)
- SLC20A1 (solute carrier family 20 member 1)
- PLOD2 (procollagen-lysine,2-oxoglutarate 5-dioxygenase 2)
- CKAP4 (cytoskeleton associated protein 4)
- NAV3 (neuron navigator 3)
- SLC7A5 (solute carrier family 7 member 5)
- POMP (proteasome maturation protein)
- FABP1 (fatty acid binding protein 1)
- STK39 (serine/threonine kinase 39)
- CNIH1 (cornichon family member 1)
- FABP5 (fatty acid binding protein 5)
- PLAT (plasminogen activator, tissue type)
- NEK7 (NIMA related kinase 7)
- SPATS2L (spermatogenesis associated serine rich 2 like)
- FKBP11 (FKBP prolyl isomerase 11)
- IARS2 (isoleucyl-tRNA synthetase 2, mitochondrial)
- LDLR (low density lipoprotein receptor)
- IER3 (immediate early response 3)
- STK17A (serine/threonine kinase 17a)
- ACSL3 (acyl-CoA synthetase long chain family member 3)
- PYCR1 (pyrroline-5-carboxylate reductase 1)
- SPAG4 (sperm associated antigen 4)
- DNAJB6 (DnaJ heat shock protein family (Hsp40) member B6)
- SAP18 (Sin3A associated protein 18)
- GOLT1B (golgi transport 1B)
- SERPINB2 (serpin family B member 2)
- INSIG1 (insulin induced gene 1)
- SRSF7 (serine and arginine rich splicing factor 7)
- MAGEA12 (MAGE family member A12)
- UCHL1 (ubiquitin C-terminal hydrolase L1)
- PHLDA1 (pleckstrin homology like domain family A member 1)
- BCAT1 (branched chain amino acid transaminase 1)
- GLIPR1 (GLI pathogenesis related 1)
- FABP7 (fatty acid binding protein 7)
- ELOVL6 (ELOVL fatty acid elongase 6)
- TUBB2A (tubulin beta 2A class IIa)
- TMEM33 (transmembrane protein 33)
- AK4 (adenylate kinase 4)
- GGH (gamma-glutamyl hydrolase)
- TGFBI (transforming growth factor beta induced)
- EREG (epiregulin)
- ME1 (malic enzyme 1)
- PHLDA2 (pleckstrin homology like domain family A member 2)
- VDAC1 (voltage dependent anion channel 1)
- RIOX2 (ribosomal oxygenase 2)
- SERPINE2 (serpin family E member 2)
- CREB1 (cAMP responsive element binding protein 1)
- P4HA2 (prolyl 4-hydroxylase subunit alpha 2)
- SSR1 (signal sequence receptor subunit 1)
- VCAN (versican)
- UBE2E3 (ubiquitin conjugating enzyme E2 E3)
- RORA (RAR related orphan receptor A)
- UBE2E1 (ubiquitin conjugating enzyme E2 E1)
- DHCR7 (7-dehydrocholesterol reductase)
- NRIP1 (nuclear receptor interacting protein 1)
- BNIP3 (BCL2 interacting protein 3)
- SQLE (squalene epoxidase)
- OAT (ornithine aminotransferase)
- ENO1 (enolase 1)
- ALDOC (aldolase, fructose-bisphosphate C)
- HSD17B12 (hydroxysteroid 17-beta dehydrogenase 12)
- SEPTIN9 (septin 9)
- DLC1 (DLC1 Rho GTPase activating protein)
- SLC35F2 (solute carrier family 35 member F2)
- CNIH4 (cornichon family member 4)
- ERO1A (endoplasmic reticulum oxidoreductase 1 alpha)
- SC5D (sterol-C5-desaturase)
